retinoblastoma DOID-768 mouse GSE6787 sample 455
Mus musculus, Enrichr library Disease Perturbations from GEO

Study: GSE6787
Set type: genes differentially expressed in disease samples or models against controls
Resource: http://www.ncbi.nlm.nih.gov/geo/

Up-regulated or higher (393):
2610042L04Rik, 2610524H06Rik, 9530068E07Rik, Aamp, Aass, Acaa2, Acly, Aco2, Actc1, Actg1, Actr3, Adcy7, Adh5, Ahcyl1, Ahsg, Ak4, Akr1a1, Akr1c13, Aldoa, Alox12, Ambp, Anxa2, Anxa5, Anxa6, Ap3b1,
Apoc1, Apoe, App, Arf1, Arhgef25, Armcx2, Arpc2, Arxes2, Atf4, Atf5, Atp5f1a, Atp5f1c, Atxn10, Basp1, BC094435, Bcl2l13, Bex1, Bgn, Bin1, Bnip3, Btf3, C3, Calu, Camp, Cavin2,
Cbfb, Ccng2, Ccnl2, Cd63, Cd81, Cd99, Cdh2, Cdkn1c, Cebpa, Cks1b, Clic1, Clk1, Clns1a, Cnn2, Cnn3, Cnot1, Cnpy2, Cog6, Col1a1, Col3a1, Col4a1, Col5a1, Col5a2, Col6a1, Col6a2,
Col6a3, Copa, Coro1c, Cox7a2l, Cox7b, Cpne3, Crtap, Csnk1a1, Cstb, Ctdsp2, Ctla2a, Ctnnb1, Ctsd, Ctse, Ctsl, Cyba, D030029J20Rik, Ddah2, Ddit4, Ddx17, Ddx5, Dipk2a, Dlk1, Dnaaf10, Dscaml1,
Dstn, Ear1, Eef2, Egln1, Ehmt2, Eid1, Eif3c, Eif4ebp1, Emp1, Eng, Eno1b, Erdr1x, Ero1a, Errfi1, Esd, F2, F2r, Fam162a, Fbln2, Fdft1, Fermt3, Fgg, Fkbp1a, Fkbp9, Fpgs,
Fscn1, Fstl1, Galk1, Galnt2, Gapdh, Gas5, Gatm, Gdi1, Gdi2, Gfi1b, Gga2, Gja1, Gm10221, Gm7334, Gnai3, Gnb1, Gnb2, Gng5, Gp1ba, Gp1bb, Gpc3, Gpi1, Gpx3, Grb10, Grb7,
Grcc10, Gstp1, Gtf2i, Gtpbp2, Gys1, H1f0, H1f10, H2-D1, H2-Q7, H2ax, H2az1, H2az2, H3f3b, Hadh, Hdac6, Hdlbp, Herpud1, Hif1a, Hint1, Hk1, Hk2, Hmga2, Hmgb2, Hmgcs1, Hmgn1,
Hmox1, Hnrnpk, Hpcal1, Hsd17b10, Hsp90b1, Hspa5, Dap, Id2, Idh2, Ier2, Imp3, Igfbp1, Ilf3, Itgb1, Itih2, Itih3, Itm2a, Itm2b, Bri3, Itm2c, Itpkb, Jarid2, Kdelr1, Kdm3a, Kit, Kmt2e,
Laptm4a, Laptm5, Ldha, Lims1, Lpp, Lrrc58, Lss, Lta4h, Lum, Maea, Maged1, Maged2, Mapk6, MARC2, Marchf6, Marchf7, Marcks, Marcksl1, Mdk, Mef2d, Meg3, Mest, Mfap2, Midn, Mmp14,
Morf4l1, Mrpl30, Msmo1, Myadm, Myb, Myh9, Myl12a, Mylk, Nab1, Nckap1, Ndfip1, Ndrg1, Ndufb11, Ndufb5, Nedd4, Nisch, Nnat, Nnt, Nomo1, Ear2, Nrep, Nrp1, Nucks1, Nudt4, Ociad1,
Ostc, P4ha1, Pah, Paip2, Pcyox1, Pdcd4, Pdia6, Pdk1, Peg3, Pfkl, Pgam1, Pgk1, Pgm2, Phpt1, Pkm, Plac8, Plagl1, Plg, Plk2, Plp2, Rbp4, Polr2g, Polr2m, Pomp, Postn,
Ppic, Prdx4, Prdx6b, Prkar1a, Prmt2ip, Prnp, Psat1, Psma3, Ptbp3, Ptms, Ptov1, Ptpre, Pttg1ip, Pum2, Qars1, Rab24, Rab9, Rabac1, Rac1, Rad21, Rae1, Rasgrp2, Rbm3, Rbp1, Rela,
Reln, Retreg2, Rnaset2a, Rnf10, Rnf5, Rpl10a, Rpl18, Rpl22l1, Rpl23a, Rpl3, Rpl37a, Rps19, Rps27rt, Rps3, Rrbp1, Rsu1, Rtn4, S100a11, S100a8, S100a9, Scd2, Sdhd, Selenoh, Septin7, Serinc3,
Serpina1a, Serpina1b, Serpina1c, Serpina1e, Serpinc1, Serpind1, Serpinf1, Serpinf2, Serpinh1, Sfr1, Sh3bgrl, Ski, Slc25a36, Slc25a4, Slc38a4, Smad6, Snx4, Snx6, Sox11, Spats2, Spg21, Sppl3, Sptbn1, Sqle, Srebf1,
Ssr3, Ssrp1, Strap, Suclg2, Sumo3, Surf4, Tagln2, Tcf12, Tfrc, Thbs1, Timm17b, Tmed4, Tmem119, Tmem123, Tmem165, Tmem176b, Tmod3, Tmsb10, Tmsb4x, Tpi1, Tpm4, Tsc22d1, Tuba1a, Tubb6, Ube2g1,
Ube2r2, Ugcg, Ugdh, Ugt1a10, Vasp, Vcan, Vcl, Vtn, Wdr1, Wsb1, Xbp1, Xpr1, Ypel3, Ywhaz, Zbed3, Zfand5, Zfp36l1

Down-regulated or lower (207):
Rbm38, Mgst3, Cd24a, Fth1, Lgals1, Add1, Oaz1-ps, Cmc2, Arrb1, Mrpl18, Tmem14c, Bpgm, Rplp1, Sowaha, Rhag, Mrpl51, St3gal5, Ubb, Atp5c1-ps, Slc2a1, Vamp8, Atox1, Stx2, Ank1, Phf5a,
Ell2, Cdc34, Cox6a1, Ran, Snca, Slc35b1, Inhca, Dnajc8, Nfe2, Hebp1, Ube2o, Alad, Arf5, Ndufc1, Abcg2, Uqcrq, Tmx1, 1810009A15Rik, Ftl1-ps2, Snrpd2, Lmna, Alb, Nars1, Hspa8, Ndufb3,
U2af2, Arl6ip1, Eif3g, Ssx2ip, Psme3, Klf1, Tent5c, Larp1, Erh, Uqcr10, Timm13, Hbb-b1, Epn1, Psmd13, Mt1, H2ac6, Rps3a1, Cdr2, Tmem234, Lbr, Dynll1, Rpia, Eif2b4, Gadd45a, Ca2,
Mt2, Pno1, Ppid, Gypa, Rps2, Eif2s1, Tprg1l, Napa, Sf3a2, Psmb3, Rpl7a, Elob, Bcl2l1, Slc4a1, Sfxn1, Rnf11, Hdgf, Adrb2, Tmem250, Srrt, Glo1, Apoa1, Kmt5a, Mir686, Rpl6,
Tuba1c, Rpl41, Pnpo, Rab5c, Fryl, Tspan33, Ptp4a3, Psmc2, Cdc20, Smim1, Rab5if, Ptdss2, Tfdp1, Ccna2, Hbb-y, Cox7c, Lyl1, Atp6v0c, Rangap1, Rgcc, Rpl8, Hba-a2, Ybx1, Ndufa5, Rb1,
Psma5, Hmbs, Uqcr11, Ncoa4-ps, Ybx3, Irgm2, Ranbp1, Lpcat1, Noct, Hba-a1, Zfpm1, Txn1, Rps11, Top1, Hmgb3, Bud31, Ndufs6, Mrto4, Hbb-b2, Ndufb9, Trim59, Mcm3, Gm3724, Rars1, Pycr2,
Jtb, Psmd4, Fam98a, Alas2, Odc1, Rad23a, Ppp1r14b, Uros, Wdr81, Arln, Psmd12, Azin1, Fkbp8, Ndufs5, Epb41, Tuba1b, Ppp4c, Cct7, Pnp, Urod, Psma2, Mpp1, Nop2, Rrm2, Nucleolin,
Dnaja1, Anapc5, Eif2ak1, Rpl21, Rplp0, Josd2, Map2k3, Rhd, Nhp2, Etf1, Ubac1, Slc38a5, Lsm3, Mns1, Gm11847, Txnrd1, Polr2l, Anp32b, Lypla2, Dek, Eif3d, Rps23, Sprr1b, Gsk3a, Ppia,
Xpo7, Ppm1g, Hsph1, Snrnp25, Dmtn, Rps15a, Npm1
